# KB188-III-56

Organism: Homo sapiens
Source: Enrichr library LINCS L1000 Chem Pert Consensus Sigs
Set type: genes differentially expressed after treatment with a drug or compound
Resource: https://maayanlab.cloud/sigcom-lincs/#/Download

Up-regulated or higher (244):
A2M, ABHD2, ACAA2, ACD, ACSL5, ACTG2, ADAM10, ADGRG2, ADGRL2, ADH5, AEBP1, AGR2, ALDH1A2, ALDH1A3, AMMECR1, ANGPT1, ANP32B, ANXA6, AOC3, ARG1, ARMCX2, ASCL1, ATP1A2, BARD1, BCHE,
BPHL, BST2, BUB3, C7, CADPS2, CAP2, CAPZB, CARHSP1, CCDC47, CCNE2, CCNF, CCNG1, CD200, CDC20, CDH19, CDKN2A, CEACAM1, CEACAM5, CENPE, CFI, CHGB, CHL1, CHRDL1, CNN1, COCH,
COL4A6, CORO1A, CRIP2, CRISP3, CSRP1, CST1, CTSC, DAAM1, DACH1, DES, DET1, DHRS2, DIO2, DNAJC12, DPYSL3, EDNRA, EGR3, EMP2, ENC1, EPHB2, ESD, ESR1, ESRP1, FABP4, FAM120A,
FCGBP, FILIP1L, FLNA, FLRT3, FOXA2, FOXF1, FXYD3, G0S2, GALC, GBP2, GGCT, GJA1, GNAS, GPM6B, GREB1, HILPDA, HNRNPF, HPGD, HSP90AA1, HSPA1A, HSPA2, IARS2, ICAM2, IGF1, IGFBP5,
IL13RA2, IL1R1, INSM1, IRS1, ITGA6, JAK1, KANK2, KCND3, KLK11, KRT19, L1TD1, LCK, LGALS3BP, LIPG, LMNB1, LPP, LPXN, LRRFIP1, LSM8, LTF, MACF1, MAGEA12, MAGEA3, MAGEA6, MAN1C1,
MARCKSL1, MAT2A, MCAM, MECOM, MGP, MIS18A, MKI67, MLPH, MMP11, MMP9, MPDZ, MRPL15, MSMB, MTHFD1, MYH10, MYH11, NEBL, NEDD9, NPY, NPY1R, NR2F1, NR2F2, NRCAM, NUDT4, NUP62,
NUP85, OLFM1, OLFM4, PAGE4, PALLD, PCCA, PCP4, PCSK1, PCYOX1, PDE3B, PDIA3, PDLIM3, PDZRN3, PLA2G2A, PLAT, PLN, PODXL, POLE2, PPP1R12A, PPP3CA, PSIP1, PSMB8, PTCH1, PTGER2, PTTG1,
PURA, PWP1, RAP2A, RARRES1, RARRES2, RBBP4, RBP4, RELN, RHOBTB3, RNF167, RPIA, S100P, SASH3, SCD, SCNN1A, SCRN1, SCYL3, SEMA4C, SERPINA1, SERPINA3, SERPINF1, SERPING1, SH3BGRL, SIM2, SLC2A10,
SLC43A1, SLC44A4, SMTN, SORBS1, SORD, SPINK1, SPOCK2, SRSF1, STARD13, STEAP1, STK10, SUV39H1, SYNM, TACSTD2, TBC1D16, TBC1D2B, TBX3, TCF21, TCIM, TCN1, TEX10, TFF1, TFF3, THAP11, TIE1,
TMEM176A, TMEM176B, TOMM70, TOP2A, TOX3, TRIM27, TSPAN8, TUBB, TYR, UBQLN2, USP7, WFDC1, XPO7, ZC2HC1A, ZDHHC6, ZIC1, ZNF589, ZW10, ZWILCH

Down-regulated or lower (244):
GPX4 RYR1 FSD1 TFEC SHMT2 HERPUD1 GLUD1 MAP3K7CL SLC26A3 CDH13 SCPEP1 ADAM9 ADM DNTTIP2 PKD2 SLC22A4 SC5D RCAN2 ASNS RNF128 SLC3A2 OGFOD3 TGFA NNMT MALL
KRT17 RAB38 OAT PIK3CA SCAND1 PLK2 EREG CLDN8 GCG HBS1L LARP6 CRABP2 UST KBTBD11 CEP57 VTCN1 HLA-DRB1 PENK RNF11 TNFRSF10B KRT5 GLS NECAP1 RNASE2 GRAMD2B
TAX1BP1 P4HTM IGSF3 SYNGR3 TP63 MNDA FOXE1 SDC4 SIRPA NTRK2 GCLM ANPEP GPR183 SERPINE2 LDOC1 FKBP11 SST LAPTM4B TES DSE DSP SLC34A2 LIMA1 BIK CYB5A
PTPRK GABARAPL1 FGFR1 AZU1 FGFR3 EFHD1 MYO6 CYBRD1 PFKM GADD45A HLA-B VCAN TWF1 BICC1 NT5E PLIN3 CCL20 SLC7A1 DSC3 S100A9 TLR4 RPS6KA2 PSAT1 CPB1 KCNJ2
RGS1 COMT PSPH DNAJA3 SLC75A1 OXTR DHCR24 PTHLH APOBEC3A CDKN1C KANSL2 PACSIN3 DEFB1 DDIT4 PTP4A1 PTGES CAPN2 VDR CCN3 MS4A3 KAZN SHOX2 SLC3A1 FBN2 LGALS2
MS4A1 CYP1B1 MT1E BAD PI3 BUD31 PELI1 MXRA7 TNFAIP6 MTHFD2 DEPTOR CRIM1 ELANE PTPRE DIRAS2 PON3 IGFBP6 SPRED2 SLC6A8 JAG1 CLEC3B CFD BASP1 CLU KRT15
CTSG PDZD8 SGK1 ARHGEF4 PRDX1 DDIT3 KRT6B GSTA1 NEFM KRT6A LST1 CES2 EXT1 APLP2 CLC NXN ME1 ZBTB18 MAP3K8 NUPR1 FOLR1 FTH1 FAM3C CD74 DCLK1
FADS3 S100A8 HMGCS1 PUF60 OSER1 PEG10 GSDME SLC39A14 RAB11FIP1 KRT7 IL18 BHLHE41 SI PNMA2 ZBED2 CLCA4 MFAP5 TRIM2 STK17A CD44 EPB41L1 KRT14 CLCA2 ENAH SERPINB2
SLC7A5 ENPP2 OLFML2A LY6E ABCG2 SPRR1B TUFT1 HOMER3 VAMP1 PLAC8 STK17B IL1RN TPD52L1 ATP2B1 OLR1 ITGBL1 MTCL1 IFNGR1 IER5 GRB7 CEBPG RRAS2 RTN1 BSG CHI3L1
ADAMDEC1 CDKN1A MYOF PRKCZ NRIP3 CD9 CYP51A1 STMN4 CA2 TAC1 PPL SAT1 STK26 SLC31A2 AHR PROM1 RIPOR2 MAPK6 CSTA
